CPC007 A549 6H-ncgc00183401-01-10.0
Homo sapiens, Enrichr library LINCS L1000 Chem Pert

Set type: genes differentially expressed after treatment with a drug or compound
Resource: https://clue.io/

Up-regulated or higher (49):
ALDH3B1, ASH1L, NPR2, CA4, STUM, HCG4B, EN1, ZNF148, C5, NRIP2, HNRNPDL, CLEC1B, CEACAM21, EPS8L1, H4C4, AURKA, COPZ2, B3GNT1, ATP6V1E1, ARHGAP35, ALDOA, NOS3, CAV1, FGA, HEMK1,
NKAPD1, AP2S1, EMC7, ZNF862, LAP3, ATG3, RBM6, DPT, DKK3, DOCK9, CD44, PHKB, ATXN10, APOC4, PPP2R5D, ATXN1, ALX3, HDAC6, HLA-DOA, ITCH, AP3S2, ALDH9A1, PPP6R1, ASGR2

Down-regulated or lower (31):
- ABCC6 (ATP binding cassette subfamily C member 6)
- ABCC8 (ATP binding cassette subfamily C member 8)
- ACSBG2 (acyl-CoA synthetase bubblegum family member 2)
- AFM (afamin)
- AGPAT1 (1-acylglycerol-3-phosphate O-acyltransferase 1)
- AMDHD2 (amidohydrolase domain containing 2)
- API5 (apoptosis inhibitor 5)
- ASB4 (ankyrin repeat and SOCS box containing 4)
- CD24 (CD24 molecule)
- CD7 (CD7 molecule)
- CLEC7A (C-type lectin domain containing 7A)
- CREM (cAMP responsive element modulator)
- CSNK1A1 (casein kinase 1 alpha 1)
- CTTN (cortactin)
- CXCR5 (C-X-C motif chemokine receptor 5)
- DOCK6 (dedicator of cytokinesis 6)
- EIF5A (eukaryotic translation initiation factor 5A)
- FERMT2 (FERM domain containing kindlin 2)
- HSPA13 (heat shock protein family A (Hsp70) member 13)
- HUNK (hormonally up-regulated Neu-associated kinase)
- HUS1 (HUS1 checkpoint clamp component)
- ICAM1 (intercellular adhesion molecule 1)
- INHBE (inhibin subunit beta E)
- IPPK (inositol-pentakisphosphate 2-kinase)
- MPP3 (MAGUK p55 scaffold protein 3)
- PLA2G2E (phospholipase A2 group IIE)
- PPIG (peptidylprolyl isomerase G)
- REEP4 (receptor accessory protein 4)
- TALDO1 (transaldolase 1)
- TANC2 (tetratricopeptide repeat, ankyrin repeat and coiled-coil containing 2)
- TM6SF1 (transmembrane 6 superfamily member 1)
